Gene list: LJP009 A549 24H-CH5424802-10
Species: Homo sapiens
Database: Enrichr library LINCS L1000 Chem Pert
Set type: genes differentially expressed after treatment with a drug or compound
Resource: https://clue.io/

Up-regulated or higher (27):
NIBAN1, AREG, G0S2, CXCL2, NAMPT, INSIG1, CXCL1, PTX3, CXCL14, FST, RND3, BIRC3, MAFF, AQP9, FOSL1, STEAP1, HERC5, IL6, DUSP5, CXCL5, TNIP1, IGF1, LTF, UGCG, RRAGD,
NFKBIA, ANXA1

Down-regulated or lower (12):
- ABCB6 (ATP binding cassette subfamily B member 6 (LAN blood group))
- C5 (complement C5)
- CXCL9 (C-X-C motif chemokine ligand 9)
- FGA (fibrinogen alpha chain)
- FGB (fibrinogen beta chain)
- FGFR3 (fibroblast growth factor receptor 3)
- FGG (fibrinogen gamma chain)
- GPX2 (glutathione peroxidase 2)
- ID1 (inhibitor of DNA binding 1)
- IGFBP7 (insulin like growth factor binding protein 7)
- RAP1GAP (RAP1 GTPase activating protein)
- SPARC (secreted protein acidic and cysteine rich)
